KLRC1
Homo sapiens, Harmonizome dataset LINCS L1000 CMAP CRISPR Knockout Consensus Signatures

killer cell lectin-like receptor subfamily C, member 1. Natural killer (NK) cells are lymphocytes that can mediate lysis of certain tumor cells and virus-infected cells without previous activation. They can also regulate specific humoral and cell-mediated immunity. The protein encoded by this gene belongs to the killer cell lectin-like receptor family, also called NKG2 family, which is a group of transmembrane proteins preferentially expressed in NK cells. This family of proteins is characterized by the type II membrane orientation and the presence of a C-type lectin domain. This protein forms a complex with another family member, KLRD1/CD94, and has been implicated in the recognition of the MHC class I HLA-E molecules in NK cells. The genes of NKG2 family members form a killer cell lectin-like receptor gene cluster on chromosome 12. Multiple alternatively spliced transcript variants encoding distinct isoforms have been observed. [provided by RefSeq, Jan 2015] (NCBI Entrez Gene Database, 3821)

Link: https://ncbi.nlm.nih.gov/gene/3821
Set type: gene perturbation
Association: gene-gene associations by differential expression of gene A following perturbation of gene B
Measurement: gene expression by L1000 assay

Increased expression (250):
MAP7, TIMM22, DSP, SCGB2A1, TNNT1, SLC38A1, COG7, LTF, PEG10, NPEPL1, AMDHD2, KRT7, CXCL9, SGK1, LGALS2, COMP, POSTN, MICAL2, INHBA, EPCAM, PAK1, LRRC15, MMP9, FTH1, ENC1,
GADD45A, PHLDA2, NUPR1, CKS2, ALDH7A1, SPINT2, PYCARD, H2BC12, MB, FOLR1, FST, SERPINH1, KRT18, NUDT9, H1-2, COL10A1, LDOC1, BAD, CDH1, H2BC5, CD52, GALNT3, HSPH1, CGA, PRSS8,
CLEC7A, TOX3, ALDOA, KRT8, IDO1, SPINT1, ISG20, NEU1, ODC1, ATP5MJ, KRT23, TYMP, NXN, LOXL1, BSG, AKR7A2, ZNF331, TMEM158, NVL, SFRP4, TM4SF1, ZNF91, PPP4C, PTGS2, TGFB1,
PLEKHJ1, APOBEC3B, SCGB1D2, PLK2, HSPA6, AFP, PPP1CA, KRT5, GJA1, SAT1, CIB1, TCL1A, TXNDC9, KLK5, CD37, CCL5, PERP, P4HA1, QPRT, DNMT3A, CDCA4, HTRA1, CLDN3, CXCL11, NFE2,
TNNI2, STXBP2, CD79B, RAP1GAP2, SIX2, RRP12, CD59, AAMDC, GNAO1, NCF1C, MLLT3, LRPAP1, CKM, KRT17, CXCL10, LSR, SLC44A4, ATP2B1, IRAG2, VTCN1, CCNE1, PHACTR2, S100A9, CA2, OAZ3,
NADK, STK26, CD27, NRGN, VEGFC, PRKCZ, PLAAT4, TNFRSF12A, EHF, EPHB6, HSPB1, MANBA, EVI2A, CD22, SH3TC1, IFI30, PDCD10, VAMP8, SIRT3, MYH3, TIMM13, TTN, ARHGAP44, ISYNA1, CXADR,
NARS2, ACTN1, MMP11, ID3, ACTA1, CXCL13, CLDN4, CRYM, CLIC3, TRIM13, OBSL1, DEF8, GPR88, CYB5R1, ZNRD2, ZNF165, CLNS1A, IFITM3, CRIP1, ARPP19, ESRP1, RGS10, HBZ, IBSP, NR4A2,
NUAK1, TRAPPC2L, LSP1, PDXK, TUFT1, PAWR, STAP2, F2RL1, UCHL3, IL21R, AP1M2, SULT1A2, AHSG, PADI4, KRT16, SMARCD3, BEX4, WT1, SPTSSA, H2AC25, PEX2, SERPINI1, COL16A1, MYL11, AK1,
CYP27B1, LOX, MBL2, CCNG2, METRN, FOS, RPA3, TOLLIP, MRPS30, RSL1D1, P3H2, MYO6, CHKB, DDX6, PRSS23, CKAP4, DNALI1, SIVA1, PEG3, H2AC8, BUD31, COL11A1, SELENOT, TAGLN, NOP10,
EVL, ABHD11, PKP2, CDR2, AKR7A3, TCIRG1, PUDP, EIF4A3, GALE, HDAC9, RGS13, CREM, S100A2, TUBA3D, CRABP1, KLF6, TMEM132A, WASL, PTK2B, LIMD2, LCMT1, EFNA1, RAB9A, SERPINF1, DHCR7

Decreased expression (250):
HBB, PTCH1, C1R, IGFBP5, AKAP12, CHRDL1, TCN1, NRN1, ADH1B, AKR1B10, TSPAN7, ABCA8, FABP4, RPS6KA2, CAV2, MTUS1, MGP, CAV1, GATM, IFI27, CXCL12, RGS5, NTRK2, SRPX, MAOB,
BRCA1, MGLL, TXLNA, CEACAM5, FGFR1, PRKCA, AQP1, LY6D, PIK3C2B, ARHGAP29, UCHL1, PLSCR4, SORD, ITIH5, VWF, TNS1, MCOLN1, LCP1, NID1, ANXA1, NFATC3, TMEM100, SCD5, C1S, SORBS1,
HSD11B1, APOD, LAMA4, LYVE1, G0S2, OPHN1, LEPR, ADIRF, PCDH9, DEFB1, NELL1, CFI, STON1, ALDH1A3, HOXC6, ADGRG2, MT1X, LHFPL6, CYP2C9, MEOX2, EDNRB, PTPRZ1, MT1M, NES, C7,
MOXD1, S100B, SERPINB9, ALDH1A1, ATP10B, AOX1, GNAI1, COL14A1, CXCL6, OLFM1, TGFBR3, PRKDC, EMP1, TUBB2B, AADAC, IFI16, KRT1, SASH1, PHLDA1, HPGD, SRC, KANK2, IGF1, NFIB, ZBTB20,
KLK10, SECISBP2L, GPX2, CXCL14, ALDH3A1, UNC13B, SPRY2, BEX1, FGF13, SYNM, H1-0, PALMD, RAPGEF2, SERPINB4, CD302, CYP26B1, LAMC1, LDB2, CYP2C18, TMX4, CDC42SE1, TMPRSS11D, PRPF4, MT1E, CSRP3,
ALDH1A2, TM9SF3, PLTP, NUCKS1, TP63, ALDOB, CD99, SPARC, ATP1A2, CSF2RB, PLCB1, TSPAN8, SPRED2, PSAT1, GPM6B, HDAC6, PRUNE2, ACKR3, PNMA2, CD93, MAB21L2, DYNLL1, CDO1, IGFBP2, ABCG2,
ENPP4, FRZB, SLCO1B3, SRGN, CFH, DNM1, PRDX2, NOVA1, PLPP1, SPINK1, PSMD4, COLEC12, AOPEP, KLK13, MAOA, PCSK5, WDTC1, MMP7, DLST, CXCL1, CDH5, FAR2, PLCB3, BMP7, CHD9,
CASP2, ID4, MT2A, PLS3, FHL1, HMBOX1, IL13RA2, RNF167, A2M, HOXB7, IGFBP4, GAS7, TRIM9, GBA1LP, SRPX2, MFHAS1, GNE, NIBAN1, C14orf132, RRBP1, AMPH, CASP10, MYLK, DCHS1, DDX11,
HSD17B4, NCOA6, CDH6, GTF2H2B, CEACAM6, SELL, DPYD, TXN, RCAN1, GRK5, CLDND1, CYP1A2, FMO2, TGM2, F8, FCGR3B, MBD1, PRPH, VEGFD, GSTA4, CLIC5, BCHE, HNRNPA0, NMNAT2, MT1H,
QKI, SEL1L, HELLS, SOBP, DDR2, PELI2, HEATR1, ACSL1, TMEM176B, LRP4, JUND, REG3A, GPX3, SLC35G2, ADGRG6, GRAMD1C, CPA3, EPHB2, PPARG, MFAP4, SPRR3, CANX, CYP2E1, HOPX, COL4A1
